Organism: Homo sapiens
Source: Enrichr library LINCS L1000 Chem Pert Consensus Sigs
Set type: genes differentially expressed after treatment with a drug or compound
Resource: https://maayanlab.cloud/sigcom-lincs/#/Download

Up-regulated or higher (248):
ABAT, ABHD3, ABLIM1, ACTA2, ADAMTS1, ADD3, AKR1B10, AKR1C3, ANPEP, ANXA1, APOBEC3B, APOBEC3G, APOL2, AQP3, AREG, ARPP19, ASF1B, ATF3, BHLHE41, BIRC3, BRCA1, BST2, BTG2, BTG3, CA2,
CALML3, CAMK2N1, CASP7, CCDC90B, CCL2, CCL5, CCN1, CD52, CD59, CD69, CDC45, CDK1, CDK2, CDKN1A, CEACAM1, CENPU, CFB, CFI, CKS1B, CLEC7A, COCH, COL5A2, COL6A1, COL6A3, COPZ2,
CRELD2, CRYAB, CRYBG1, CSRP1, CSRP2, CSTA, CX3CL1, CXADR, CXCL10, CXCL12, CXCL14, CXCL8, DCK, DDB2, DDX60, DGKA, DONSON, DTL, DUSP5, EAPP, ECM1, EGR2, EGR3, EMP1, F2RL1,
F3, FABP4, FAM111A, FANCI, FAS, FHL1, FXYD3, GADD45A, GATM, GBP1, GEM, GGH, GINS1, GINS2, GJA1, GNAS, GOLT1B, GPRC5A, GRIA2, GSTM3, GSTP1, HAT1, HIGD1A, HLA-B, HLA-C,
HLA-DRB1, HLA-F, HOXB7, HPGD, ICAM3, IER5, IFI16, IFI27, IFI35, IFI44, IFI44L, IFI6, IFIH1, IFIT1, IFIT3, IFT25, IGFBP3, IL13RA2, IL32, IRF1, IRF9, ISG15, ISG20, ITGAV, ITGB4,
ITM2C, JCHAIN, KCNJ16, KDELR3, KLF4, KRT13, KRT14, KRT16, KRT17, KRT23, KRT5, KRT6A, KRT6B, LAGE3, LAMA3, LAMB3, LGALS3BP, LMCD1, LTF, LYPD1, LYPD3, MANSC1, MATN2, MCM5, MDK,
MELK, MLLT11, MOXD1, MRPS16, MX1, NAT1, NEMP1, NMI, NUSAP1, OAS1, OAS2, OAS3, OPTN, PADI2, PALLD, PAPSS2, PBLD, PCLAF, PDGFA, PDLIM4, PERP, PI3, PKP1, PLAT, PLGRKT,
PLXNB2, PMAIP1, PON2, PPIF, PPP1R3C, PSMB8, PSMB9, PSME1, PTGER4, PTN, PXMP2, RAD51AP1, RBKS, RCAN1, RCN1, REEP1, RELB, RFC4, RGS2, RGS4, RHOC, RNASEH2A, RPA3, RPS27L, RRM1,
RRM2, RSAD2, RTP4, S100A2, S100A8, SCGB2A1, SDC4, SERPINA1, SERPINB5, SERPINE2, SERPINI1, SESN1, SFN, SLC16A4, SLC1A1, SLC2A10, SMC2, SOX9, SPARC, SPINK2, SPRR1B, SPRR3, ST6GALNAC2, STK17A, TAP1,
TCEAL9, TGFBI, THBS2, TM4SF1, TM4SF4, TMEM106C, TMEM45A, TNFAIP3, TNFRSF10B, TNFRSF12A, TNFSF10, TP53I3, TP63, TRIM22, TRIM29, TUBA4A, TUBB2A, TUFT1, TXNDC9, TYMS, UBE2A, UPP1, ZWINT

Down-regulated or lower (238):
KTN1, ZNF711, ECPAS, COL2A1, IMPA2, PLCB4, CITED2, MMP12, WASHC5, TXNRD1, PSRC1, FBXL14, UPF3A, TIMM13, ZNF587, MYC, ZNF146, NELFA, ARL5A, EIF4B, ESF1, MYCN, NPIPB3, LEPR, KIF20A,
NUCB1, GAB2, HNRNPA3, ADGRF5, VPS51, ZNF586, GPATCH8, ZNF551, PLIN2, PVALB, CHD7, EIF3B, MED1, MTCL1, WASL, PNKP, CHGB, SFTPA2, FAM193A, LSM7, KLC2, MS4A3, ZCCHC14, IRS2, LMNB2,
JMJD6, UTP3, MUC4, LGR5, HNRNPA0, PLA2G7, MAP3K1, APEX1, PHACTR2, NDNF, BCL7A, RESF1, RBM6, MRPS28, TMEM147, KLF13, E2F2, SFTPB, GRHL2, SLC34A2, MGLL, SFTPC, UBAP2L, FBL, EPCAM,
ZNF134, KAZN, ELANE, TBC1D4, POLG2, CDC34, ABCC4, CHKA, PPP4R3A, FAM117A, TRIM24, SLIT2, PRMT1, HMOX1, PPP2R5E, CNOT3, BPIFA1, STAR, ARHGEF10, TCERG1, SATB2, TRIM28, SELENBP1, SFTPD, CYP4B1,
RNASE2, SCGB1A1, NOL11, NAA15, RNASE1, E2F5, MIS18BP1, EPS8, GPHN, ST6GAL1, DAZAP1, GNA11, ATP8A1, KLHDC10, GLUL, MRPL12, LARP4B, MAGEA12, PRPF31, ISOC2, KDELR1, PAXIP1, AKAP8, GSPT1, MAGEA3,
TOX3, GTF2I, CGA, NOP2, BMP4, RPIA, ARHGEF7, FBXW2, SSBP3, AXIN1, PLK1, TFF3, UBE2S, CHERP, MAEA, LPCAT1, MAGEA6, ANKS1A, SCAF4, LAMA4, KLC1, ZCCHC2, LARS2, SLC75A1, EEF2,
IRX5, CHD4, DMAC2, BCLAF1, SETBP1, ALPL, NFATC3, GSE1, PTMS, PGC, CDIPT, NCOA3, UTP20, MUC5B, USP7, RRS1, SINHCAF, MRPS2, DDX39A, KIF5B, GAL, TFF1, ANKRD11, NAT10, FAM53B,
POLR1D, HNRNPR, CCDC85B, CUX1, UBP1, ARID1A, TRIM44, SLC12A9, ENPP2, EIF3M, CACNA2D2, FASN, MTDH, CD1B, LRPPRC, CCDC86, NOP16, STK39, MBP, KCNS3, SLC39A6, GREB1, LIMCH1, HMG20B, REPIN1,
RSL1D1, ABCC10, ANKRD27, PUS7, SLC6A15, PODXL, NR3C1, ADGRA3, NBEA, FPGS, ACTC1, CD1E, PTCH1, PCGF1, NTHL1, PPP1CB, ZNF444, KIDINS220, INSM1, MEX3D, PPP1CC, INSIG1, PAK4, EIF4G1, ACSL1,
PTPN2, WT1, SEMA4C, NKX2-1, TGFBR2, PKN1, U2AF2, BTBD2, RAD21, NANOG, ASCL1, ANKRD10, RBPJ

Gene list: Cytarabine
